Organism: Homo sapiens
Source: Enrichr library LINCS L1000 Chem Pert Consensus Sigs
Set type: genes differentially expressed after treatment with a drug or compound
Resource: https://maayanlab.cloud/sigcom-lincs/#/Download

Up-regulated or higher (237):
ABCC3, ACAT2, ACLY, ACP5, AKR1B10, ALDH2, ALDOB, ALDOC, AMIGO2, ANXA4, AOC1, APOC1, AQP3, AREG, ARG2, ARHGEF2, ASNS, ASS1, ATF3, ATF4, ATP2B1, AVEN, BASP1, BEX1, BLNK,
CA12, CALML3, CAPG, CAST, CBS, CCNB1IP1, CD52, CD55, CDK18, CDK5RAP3, CDKN1B, CDKN2A, CEACAM5, CEACAM6, CEBPG, CHAC1, CHST15, CLIC3, CLIC4, CRISP3, CRNN, CSRP1, CSTA, CTH, CYP51A1,
CYTIP, DDIT3, DDIT4, DHCR24, DHCR7, DNAJB9, DPEP1, DPP4, DPYSL2, DUSP5, EBP, ECM1, EDEM1, EIF1AY, EIF2S2, EIF4EBP1, ELOVL6, ERG28, EVI2A, EZR, FABP1, FADS1, FADS2, FASN, FBP1,
FDFT1, FDPS, FGB, FGG, FTH1, FUT1, FXYD2, G6PD, GDF15, GFPT1, GOT1, GPX2, GRB10, GRB14, GREM1, GSDME, GTF2IRD1, GTPBP2, HERPUD1, HMGCR, HMGCS1, HMOX1, HOPX, HSPA13, IDH1,
IDI1, IFRD1, IGFBP5, IL1RN, IL7R, INHBA, INHBE, INSIG1, JCHAIN, KDM5D, KLF2, LARP6, LDLR, LDOC1, LGALS1, LGALS2, LGALS3, LGALS4, LGR5, LSS, LYZ, MACROD1, MDK, MGLL, MID1IP1,
MINK1, MOCOS, MSMO1, MTHFD2, MTMR11, MVP, MYC, MYO1D, NFIL3, NPTX2, NRIP1, NSDHL, NUCB2, NUPR1, ORAI3, PAN2, PBLD, PCK2, PDLIM4, PFKL, PFKM, PHGDH, PLAAT3, PLCB1, POLR2I,
POU2AF1, PPP1R3C, PRSS3, PRSS8, PRUNE2, PSAT1, PSD3, PSMF1, PSPH, PTGIS, PTP4A1, PTP4A3, PTPN3, PYCR1, QPCT, QPRT, R3HDM2, RAP1GAP, RAPGEF5, RCN1, RDH11, REG1A, RGS1, RNASE6, RNF187,
RPS4Y1, RSL24D1, S100A14, S100P, SAMSN1, SC5D, SCD, SCG5, SDC1, SEL1L3, SERPINA1, SERPINB2, SERPINE2, SFXN3, SHMT2, SLC19A2, SLC1A4, SLC1A5, SLC29A2, SLC2A3, SLC38A1, SLC3A1, SLC3A2, SLC47A1, SLC4A4,
SLC7A1, SLC7A11, SLC7A5, SLC7A7, SLCO4C1, SLURP1, SPP1, SQLE, SQSTM1, SREBF2, SSR4, SST, STC2, SULT1C2, TACSTD2, TBC1D9, TFF1, TIPARP, TM4SF1, TMEM268, TMEM97, TNFRSF11B, TNNT1, TRAF5, TRIB3,
TSC22D3, TSPAN8, TSPYL5, UPP1, USP3, VAT1, VEGFA, WBP2, WIPI1, XBP1, XPOT, ZFAND1

Down-regulated or lower (246):
ABCA1, ABCD3, ABHD17B, ADH1B, ADIPOQ, ADM, ADRB2, AHSA1, AIM2, AKAP12, ALDH1A3, ANGPT1, ANKFY1, AP1S2, APLP2, AQP1, ARHGAP19, ARHGEF6, ASF1B, ATAD2, AURKA, AURKB, BAG3, BIRC5, BLM,
BUB1, CADM1, CASP7, CAV1, CAV2, CAVIN1, CCDC86, CCNB1, CCNF, CDC20, CDC25A, CDCA3, CDK1, CENPF, CEP76, CFAP298, CHAF1A, CHEK1, CHRDL1, CKAP2, CKS2, CLEC2B, CLP1, CLU, CRABP1,
CRK, CROT, CTR9, CXCL10, CXCL13, CXCL5, DHFR, DLGAP5, DNAJA1, DNAJC9, DNTTIP2, DONSON, DRC9, DTL, DUT, EDNRB, EDRF1, EED, EGFL6, EGR1, EGR2, EIF1AX, EIF4A3, EIF4G1, ELAVL1,
ELOA, EPB41L2, ERAP2, EXOC5, EXOSC4, FABP5, FAM111A, FASTKD5, FBLN5, FEN1, FGFR1, FNTB, FOCAD, FOXO1, FRS2, FUS, GASK1B, GATA2, GBP1, GINS1, GINS2, GINS4, GLA, GPM6B, GTSE1,
HELLS, HNRNPM, HOXA1, HOXB6, HOXB7, HOXC6, HS3ST1, ID1, ID3, IFIT1, IFIT3, IFT25, IGF1, IP6K2, JAG1, KIF11, KIF14, KIF20A, KLHL21, LAMA4, LIG1, LIMA1, LMNB2, LSM1, LSM7,
LTF, MAEA, MAOB, MCM10, MCM3, MCM4, MCM7, MCMBP, MID1, MKI67, MRTO4, MSX1, MXRA5, MYBL2, MYCBP, MYH10, MYOF, NCAPD3, NCAPH, NDC80, NLRP2, NMB, NXT2, ORC6, OSR2,
PAFAH1B1, PARP2, PBX3, PCLAF, PCNA, PEG10, PIGG, PLIN1, PLK1, PLP1, PNMA8A, POLR2L, POLR3G, POP5, PPP2R1B, PRPF31, PRRX1, PTHLH, RAB11FIP1, RASSF1, RFC2, RFC3, RFC5, RGS2, RPS6KA1,
RRM1, RRM2, S100B, SCGB1A1, SCGB2A2, SCGN, SCYL2, SDHAF3, SELENOP, SERPING1, SFPQ, SHCBP1, SHQ1, SIRT3, SKP1, SKP2, SLBP, SLC15A2, SLC26A2, SLC75A1, SLC7A6, SLPI, SMC2, SNRNP25, SNRPB,
SNTB2, SOD1, SPDL1, SPOCK1, SRI, SRSF1, SSX1, STMN1, SUV39H1, TACC3, TAF9B, TAGLN2, TCF7L2, TCN1, TCTN3, TENT5A, TEX10, TGFB3, TGFBR2, TGFBR3, TIMP3, TK1, TLR4, TMEM70, TNFSF10,
TPX2, TRIP13, TSPAN13, TTF1, TUBB2A, TUBB3, TUBB4B, TWIST1, TYMS, UBA1, UBE2S, UPK1B, VEGFD, VRK1, WRAP53, YKT6, ZC3HAV1, ZNF211, ZNF586, ZW10, ZWILCH

Gene list: SA-1973507
